CBL0137
Homo sapiens, Harmonizome dataset DeepCoverMOA Drug Mechanisms of Action

Link: https://pubchem.ncbi.nlm.nih.gov/compound/44519124
Set type: drug perturbation
Association: gene-small molecule associations by differential expression of gene following small molecule perturbation
Measurement: protein expression by mass spectrometry

High expression (99):
TP53, F5, FN1, GLUL, TMEM106C, HBA1, NDRG2, TIMP3, TSPAN3, FHIT, PRG4, CPN1, PLEK, ATP2C2, IGFBP3, CCNF, COL14A1, DNAH8, UBE2S, RNASE4, VTN, OTUD5, DNPH1, SERPING1, PCBD1,
CCN2, TMOD2, RAP1B, ZFP37, F2, OSTM1, HAL, APOE, CKM, INHBA, TAGLN, PCBD2, SMTN, TACC3, HABP4, IGFBP5, KIFC3, CENPO, CROCC2, DNAL1, TK1, C15orf61, POTEE, UQCR10, OTC,
LRRK2, PPIE, CASC3, ARPC3, DCLRE1A, TPM2, RAD51, RCN1, NUDT16, COQ6, KLHL22, SRSF9, ABHD3, IGSF8, CLASP1, MCOLN3, ARHGAP19, SLC44A2, BKGD, DYNLT3, CD40, TAGLN2, QSOX1, ACTB, CUEDC2,
SNAP91, NCKAP1L, PHPT1, MZT2A, CERK, SERPINB8, GAS2L3, ZYX, CRIP2, MTARC2, SUV39H1, LRRCC1, SLC39A11, PLPBP, ATP5IF1, PARP16, AIF1L, CASP9, CLCN5, MYBL2, STMN2, PIGA, COPRS, CASTOR2

Low expression (100):
- ZNF526 (zinc finger protein 526)
- H1-2 (H1.2 linker histone, cluster member)
- NR1D1 (nuclear receptor subfamily 1 group D member 1)
- NOVA2 (NOVA alternative splicing regulator 2)
- H1-4 (H1.4 linker histone, cluster member)
- AEN (apoptosis enhancing nuclease)
- THAP1 (THAP domain containing 1)
- HES1 (hes family bHLH transcription factor 1)
- ZNF593 (zinc finger protein 593)
- ZNF805 (zinc finger protein 805)
- RNF145 (ring finger protein 145)
- HP1BP3 (heterochromatin protein 1 binding protein 3)
- ZFAND5 (zinc finger AN1-type containing 5)
- DUSP5 (dual specificity phosphatase 5)
- ZNF627 (zinc finger protein 627)
- H1-3 (H1.3 linker histone, cluster member)
- DDX56 (DEAD-box helicase 56)
- HOXB4 (homeobox B4)
- AREG (amphiregulin)
- FLYWCH1 (FLYWCH-type zinc finger 1)
- CCDC137 (coiled-coil domain containing 137)
- ZNF22 (zinc finger protein 22)
- H1-0 (H1.0 linker histone)
- WSB1 (WD repeat and SOCS box containing 1)
- STK17A (serine/threonine kinase 17a)
- FEM1A (fem-1 homolog A)
- CHTOP (chromatin target of PRMT1)
- MIIP (migration and invasion inhibitory protein)
- QKI (QKI, KH domain containing RNA binding)
- PPP1R15B (protein phosphatase 1 regulatory subunit 15B)
- ENC1 (ectodermal-neural cortex 1)
- KIF18B (kinesin family member 18B)
- NIFK (nucleolar protein interacting with the FHA domain of MKI67)
- RRP36 (ribosomal RNA processing 36)
- NOP53 (NOP53 ribosome biogenesis factor)
- CCDC59 (coiled-coil domain containing 59)
- SLX9 (SLX9 ribosome biogenesis factor)
- UTP14A (UTP14A small subunit processome component)
- H1-5 (H1.5 linker histone, cluster member)
- ZCCHC9 (zinc finger CCHC-type containing 9)
- UTP23 (UTP23 small subunit processome component)
- ZNF512 (zinc finger protein 512)
- FYTTD1 (forty-two-three domain containing 1)
- POLDIP3 (DNA polymerase delta interacting protein 3)
- JARID2 (jumonji and AT-rich interaction domain containing 2)
- ZNF146 (zinc finger protein 146)
- USP37 (ubiquitin specific peptidase 37)
- PMS2 (PMS1 homolog 2, mismatch repair system component)
- TCEAL8 (transcription elongation factor A like 8)
- UTP11 (UTP11 small subunit processome component)
- NSA2 (NSA2 ribosome biogenesis factor)
- NGRN (neugrin, neurite outgrowth associated)
- RPL7L1 (ribosomal protein L7 like 1)
- CDC25B (cell division cycle 25B)
- HHEX (hematopoietically expressed homeobox)
- ZNF696 (zinc finger protein 696)
- MYC (MYC proto-oncogene, bHLH transcription factor)
- PABIR1 (PP2A Aalpha (PPP2R1A) and B55A (PPP2R2A) interacting phosphatase regulator 1)
- SURF6 (surfeit 6)
- ZNF3 (zinc finger protein 3)
- KLF5 (KLF transcription factor 5)
- PDCD4 (programmed cell death 4)
- MAFK (MAF bZIP transcription factor K)
- ZNF337 (zinc finger protein 337)
- PPM1D (protein phosphatase, Mg2+/Mn2+ dependent 1D)
- KLF13 (KLF transcription factor 13)
- SYTL3 (synaptotagmin like 3)
- HNRNPA1 (heterogeneous nuclear ribonucleoprotein A1)
- ZNF770 (zinc finger protein 770)
- ZFX (zinc finger protein X-linked)
- FCF1 (FCF1 rRNA-processing protein)
- RITA1 (RBPJ interacting and tubulin associated 1)
- RBIS (ribosomal biogenesis factor)
- LRIG2 (leucine rich repeats and immunoglobulin like domains 2)
- ARHGEF39 (Rho guanine nucleotide exchange factor 39)
- RRP12 (ribosomal RNA processing 12 homolog)
- ZNF484 (zinc finger protein 484)
- H2AZ1 (H2A.Z variant histone 1)
- DCAF13 (DDB1 and CUL4 associated factor 13)
- WEE1 (WEE1 G2 checkpoint kinase)
- WDR46 (WD repeat domain 46)
- ULK1 (unc-51 like autophagy activating kinase 1)
- SLC25A28 (solute carrier family 25 member 28)
- DUSP11 (dual specificity phosphatase 11)
- C19orf53 (chromosome 19 open reading frame 53)
- ARHGAP11A (Rho GTPase activating protein 11A)
- ZNF121 (zinc finger protein 121)
- PRELID3B (PRELI domain containing 3B)
- CCNA1 (cyclin A1)
- PPRC1 (PPARG related coactivator 1)
- ZNF385B (zinc finger protein 385B)
- H1-10 (H1.10 linker histone)
- PER1 (period circadian regulator 1)
- RPS19BP1 (ribosomal protein S19 binding protein 1)
- ZNF341 (zinc finger protein 341)
- H3C15 (H3 clustered histone 15)
- PRDM15 (PR/SET domain 15)
- BMPR1A (bone morphogenetic protein receptor type 1A)
- AMOTL2 (angiomotin like 2)
- ACVR2A (activin A receptor type 2A)
